ZNF542P
Homo sapiens, CM4AI KOLF21J CRISPRi Gene Perturbation Atlas, Harmonizome

Up-regulated genes (228):
ABHD17C, ACAT1, ACKR2, ADAM29, ADAMTS20, ADIG, ADRA1D, AKAIN1, AKNAD1, ALCAM, ALDH9A1, ALLC, ANGPTL6, AOC1, AP2M1, APOA1, APOF, APOL1, ARNT, ARX, AS3MT, ASIC4, ATP13A5, ATP2B3, ATP5IF1,
BMP6, BTNL2, BTNL3, C10orf105, C10orf53, C1orf141, C3AR1, C3orf85, C4orf51, C8orf34, C8orf89, CATSPERD, CAVIN2, CCDC175, CCDC87, CCN6, CCR9, CD6, CDRT15L2, CEP170, CHCHD2, CHRNA1, CPNE6, CPPED1, CST11,
CT55, CXCL1, CXCL13, CYP2A6, DCST1, DDN, DEFB1, DLL4, DNASE2B, DRD5, DYNAP, E2F5, EBAG9, EGR3, ERICH1, ESPNL, ETV3L, F13B, FAM135A, FATE1, FGF10, FKBP2, FNDC8, FPR1, GALR2,
GFI1, GGACT, GHDC, GNRH2, GOLGA8K, GOLGA8Q, GPR88, GPRC6A, GPX1, GRIN2C, H1-6, H2BW1, H3-5, H3C3, HNRNPF, HRCT1, HSDL1, HSPB9, HTR1B, IFNL3, ISM2, ITPRID1, KCNG3, KLF17, KLRF2,
LCN12, LDHD, LEP, LGI1, LOC124903233, LRRC38, LTBP2, LY9, MAG, MAN2A2, MAP7, MED20, MEIOSIN, MEOX1, MEPE, MIA, MRGPRX3, MRM1, MS4A13, MSANTD1, MUSK, NAA11, NEU4, NEUROD2, NLRP14,
NMUR1, NMUR2, NNMT, NONO, NOTCH3, NPAS4, NUF2, NWD2, OASL, ODAPH, OMD, OR1L6, OR2T8, P4HA2, PADI6, PAK5, PAQR5, PCDHA2, PCDHB6, PCSK9, PDYN, PHF24, PHOX2A, PI16, PIRT,
PKP1, PKP3, PNMA3, PPBP, PPP1R27, PRG2, PRH2, PRRX1, PRSS38, PRSS41, PTP4A1, PTPN7, QRFP, QSOX2, QTGAL, R3HDM4, RAI2, RAPSN, RASSF10, RBM20, RD3, RFX6, RHCG, RHOXF2B, RNF144B,
ROPN1L, RPS27A, RTL9, RUFY4, S100Z, SCN2B, SCN9A, SEC24A, SENP2, SERPINA11, SERPINE1, SFTPB, SIGLEC5, SIX1, SLC17A3, SLC25A41, SLC25A52, SLC28A1, SLC34A1, SLC7A4, SLX1A, SLX1B, SMCO1, SP6, SPDEF,
SPZ1, SQOR, SRA1, STX12, SVOP, TAF7L, TAS2R13, TBC1D16, TCN1, TEX19, TEX52, TGM7, TIGD1, TMEM167A, TMEM171, TMEM213, TMEM31, TPSB2, TRIP13, TSGA10IP, TSLIG3C, UBR1, UCN, VDR, WNT8B,
ZAP70, ZNF365, ZNF98
